Organism: Mus musculus
Source: Enrichr library RummaGEO DrugPerturbations 2025
Set type: genes differentially expressed after treatment with a drug or compound
Resource: https://rummageo.com/

Up-regulated or higher (7):
- Urad (ureidoimidazoline (2-oxo-4-hydroxy-4-carboxy-5) decarboxylase)
- Bhmt2 (betaine-homocysteine methyltransferase 2)
- Slc23a2 (solute carrier family 23 (nucleobase transporters), member 2)
- Ctsl (cathepsin L)
- Aldh16a1 (aldehyde dehydrogenase 16 family, member A1)
- Akr1d1 (aldo-keto reductase family 1, member D1)
- Bmp1 (bone morphogenetic protein 1)

Down-regulated or lower (935):
4833439L19Rik, Aatk, Abca5, Abcc3, Abcc4, Abcg1, Abcg2, Abhd2, Abhd4, Abhd6, Abi1, Abi3, Acaa1a, Acad10, Acadm, Acads, Acer3, Ackr1, Aco2, Acot13, Acot9, Acox1, Acsf2, Acsf3, Acsl1,
Acsm3, Actb, Actn1, Actr3, Acyp2, Adamts15, Adap1, Adck5, Adcy6, Adgrg2, Adgrv1, Adhfe1, Adig, Adprs, Agap1, Agfg1, Agpat1, Agpat2, Aifm2, Ajuba, Akirin1, Akr1b1, Alpl, Als2cl, Amn,
Amotl2, Ankrd2, Ankrd40, Anks1, Anxa2, Anxa4, Anxa5, Anxa7, Aox1, Ap3s1, Apbb1ip, Aplp2, Apobec1, Aqp1, Areg, Arel1, Arhgap18, Arhgap23, Arhgdia, Arhgef7, Arl4a, Arl5c, Armc9, Arpc2, Arpc3,
Arsa, Arsb, Asb3, Atf3, Atg12, Atp6v0a2, Atp6v0e, Atp8b4, Atp9a, Atp9b, Atxn10, B3gnt3, Barx2, Bbip1, Bckdhb, Bckdk, Bcl10, Bcl2l13, Bin2, Blvrb, Bmp8b, Brinp2, Brms1l, Btbd3, Btbd9,
Btc, Btg2, Ca2, Calm1, Camk2d, Camkk2, Capn1, Capns1, Capza2, Card11, Caskin2, Casp8, Castor2, Casz1, Cavin2, Cc2d1b, Ccdc146, Ccl2, Ccnb1, Ccnb2, Ccnd3, Ccr2, Cct2, Cd180, Cd274,
Cd2ap, Cd40, Cd53, Cd55, Cd6, Cd72, Cd81, Cdc16, Cdc42, Cdc42se2, Cdc45, Cdca2, Cdipt, Cdk1, Cdk18, Cdkn3, Celf2, Cenpi, Cers6, Ces4a, Cfap144, Cfap54, Cfd, Cgref1, Chchd10,
Chchd6, Chdh, Chkb, Chmp4b, Chpt1, Chrna2, Cidea, Cidec, Ciita, Cilk1, Cip2a, Cisd3, Clcn7, Clgn, Clic4, Clip2, Cln6, Clpb, Clstn3, Clybl, Cmas, Cmip, Cmpk1, Cmtm4, Col12a1,
Col3a1, Col5a2, Colec12, Colgalt1, Coro1b, Cox15, Cpeb1, Cpne1, Cpne2, Cpt1b, Crat, Creld1, Crim1, Crispld1, Crot, Cryba4, Csgalnact1, Ctbp1, Ctps1, Ctsc, Ctse, Ctso, Cux1, Cyb5a, CYP21A2,
Cysltr2, D2hgdh, Dab2ip, Dbn1, Dclk2, Dcst2, Dcun1d3, Ddah1, Ddb2, Ddhd2, Ddx39a, Ddx41, Decr2, Cr2, Dennd5a, Depp1, Derl3, Dhrs13, Dhrs7b, Dio1, Dis3, Disp1, Dlc1, Dlec1, Dlst,
Dnaaf9, Dnajb13, Dnase1, Dpp8, Dram1, Duox1, Duox2, Duoxa1, Dusp15, Dusp22, Dusp3, Dync1li2, Dynlrb1, E2f4, Ebpl, Eci1, Eci2, Eef1g, Eeig1, Eeig2, Eepd1, Efcab9, Ehd4, Ehhadh, Eif4g3,
Elane, Elf4, Elmo1, Elovl7, Emc8, Enc1, Endod1, Entpd5, Eogt, Epsti1, Erbin, Ercc6l, Erh, Ermp1, Evi2a, F13a1, Fa2h, Fabp3, Fabp4, Fam107b, Fam111a, Fam124a, Fam43a, Fam89a, Farp1,
Fbxw4, Fcgrt, Fev, Fez2, Fgr, Fhdc1, Fitm1, Fitm2, Fkbp1a, Flii, Flot1, Flot2, Flvcr2, Fmnl1, Fosl2, Foxs1, Frmd6, Frmd8, Frrs1, Fsd2, Fyn, Fzd6, G6pc1, Gadd45b, Gal3st1,
Galk1, Galnt1, Galnt2, Gas2l1, Gatad2a, Gatb, Gatc, Gatm, Gbgt1, Gcnt1, Gde1, Git1, Glod5, Glrx5, Cycs, Gmfb, Gnai1, Gnas, Gnb1, Gng12, Gngt2, Golm2, Gpat3, Gpat4, Gpatch2l,
Gpcpd1, Gpd2, Gpr35, Gpr39, Gprasp3, Gprc5b, Gpx1, Gpx4, Gpx7, Gpx8, Grina, Grk2, Grk6, Gtf2b, H1f2, H6pd, Hacd2, Hadh, Hadhb, Hck, Heatr5a, Hesx1, Hip1r, Hk2, Hk3,
Hmgb2, Hmgb3, Hmgcl, Hmgcs2, Hprt1, Hr, Hsd17b10, Hsd17b11, Hsd17b12, Hsd17b4, Hsdl2, Hspb1, Hyal2, Hycc1, Iars2, Ibtk, Icam1, Icmt, Idh2, Idh3g, Idua, Ier3, Ifnar2, Igf2bp1, Ikzf2,
Il10ra, Il1a, Il27ra, Il2rg, Ilk, Immt, Imp4, Inafm2, Inppl1, Ipo5, Iqsec1, Iscu, Isyna1, Itga2, Itm2b, Ivl, Jak3, Jpt1, Kbtbd11, Kcnk3, Kcnu1, Kctd17, Kdm2b, Khdrbs3, KIAA0040,
KIAA0930, Mpp1, Kit, Klhdc7a, Klhl5, Knstrn, Krcc1, Lamc1, Lamp1, Laptm4b, Ldb3, Ldlrad4, Leprot, Lepr, Letm1, Lgals1, Lgals3, Lgals3bp, Lhfpl2, Limk1, Lmcd1, Lmna, Lmo2, Lpar6, Lpl,
Lrfn3, Lrp10, Lrrc20, Lrrc39, Ly6d, Ly86, Mab21l2, Mab21l4, Maea, Mafk, Man2a2, Manba, Map1lc3a, Map7d1, Mapk7, Mapkapk2, Mapre3, Marchf8, Mast2, Mcm2, Mcm5, Mcph1, Mcrip2, Mcrs1, Mdfic,
Mdh2, Megf9, Metrnl, Mfap3l, Mfn2, Mgst1, Mgst3, Micu1, Micu2, Mief2, Milr1, Mki67, Mkln1, Mlec, Mlkl, Mlst8, Mmd, Mmgt1, Mme, Mnmip1, Mogat1, Mpg, Mpp7, Mprip, Mroh1,
Mrpl45, Mrps18b, Ms4a2, Ms4a8a, Msr1, Msra, Psap, Mthfd1l, Mtmr6, Mvp, Mybl1, Myd88, Myh7b, Myo1c, Myo1d, Myo5b, Myo9a, Nacc1, Nadk, Nagk, Nans, Nap1l1, Ncald, Nceh1, Nckipsd,
Nectin2, Nectin4, Nedd4, Neo1, Nfkb2, Nfs1, Nhsl2, Nid1, Nlk, Nln, Nlrp12, Nmrk2, Nmt2, Nod2, Nol3, Nol6, Npepl1, Npnt, Npr1, Nptn, Nr4a2, Nras, Nrp1, Nsf, Ntrk1,
Nuak1, Nucb1, Nudt18, Nudt4, Nuf2, Nutf2, Olfm1, Olig1, Olig2, Olr1, Ophn1, Osbpl3, Otop1, P2ry1, P2ry14, Pabpc1, Pabpc4, Pacs2, Palmd, Pals2, Paqr7, Parp3, Parva, Pbx4, pc,
Pcp4l1, Pcsk6, Pctp, Pde4d, Pde5a, Pdha1, Pdilt, Pdk4, Pdp1, Pdzd8, Pdzrn3, Peds1, Pex11a, Pex19, Pex3, Pfkfb3, Pgap6, Pgs1, Phf13, Phldb1, Phospho1, Picalm, Pidd1, Piezo1, Pigp,
Pigq, Pik3ap1, Pilra, Pip4k2c, Pisd, Pitpnm1, Pitrm1, Pkn1, Pknox2, Pkp2, Pla2g12a, Pla2g4a, Pla2g6, Plac8, Plau, Plaur, Plcl2, Pld4, Plek, Plekha1, Plekhb2, Plekho2, Plin4, Plk2, Plod1,
Plvap, Plxnc1, Pmaip1, Pmm1, Pmpca, Pnpla2, Pole2, Polg, Ppa2, Ppp1r16b, Ppp2ca, Ppp2r1b, Ppp2r2d, Ppp2r5c, Prdx3, Prex1, Prkaa1, Prkcd, Prkce, Prkci, Prkd1, Proca1, Pros1, Prss16, Cap1,
Prtn3, Prune1, Prxl2a, Psd4, Psmd8, Ptchd1, Pgf, Ptgs1, Ptk2, Ptk2b, Ptpa, Ptpn1, Ptpn11, Ptpra, Ptprc, Pwwp2b, Pxn, R3hdm4, Rab12, Rab34, Rab35, Rab3d, Rab43, Rab5c, Rad1,
Rad51b, Rad51d, Rae1, Rala, Rangap1, Rap1b, Rapgef1, Rarres2, Rasa2, Rasgrp1, Rasgrp3, Rassf3, Rbck1, Rbms1, Rbms2, Rbpms, Rcan1, Rcn1, Rcbtb2, Rce1, Reep4, Reep6, Retn, Rfc2, Rgs2, Rhbdf1,
Rhbdl1, Rhoa, Rhof, Rassf4, Ripk3, Ripply3, Rnd3, Rnf125, Rnf145, Rnf24, Rnpep, Robo4, Rps27a, Rps6ka1, Rraga, Rras2, Rsph1, Rtf2, Rtn4, Rufy4, Rusc1, S100a11, Sack1a, Sack1b, Samd4b,
Samhd1, Sar1a, Sbno2, Scamp2, Cd36, Scimp, Scnn1g, Sdcbp, Sdcbp2, Secisbp2l, Sema4b, Sema5b, Septin2, Septin9, Serinc2, Serpina7, Serpine1, Serpinh1, Sfxn1, Sgms1, Sh2b2, Sh3bgrl2, Sh3glb1, Sh3tc1, Sike1,
Ska3, Slc10a3, Slc11a1, Slc12a4, Slc12a7, Slc13a4, Slc15a3, Slc16a13, Slc16a5, Slc16a6, Slc16a7, Slc17a5, Slc18b1, Slc22a5, Slc23a2, Slc24a3, Slc25a10, Slc25a20, Slc25a37, Slc25a47, Slc25a5, Slc27a4, Slc29a3, Slc2a1, Slc2a6,
Slc35a4, Slc36a4, Slc45a4, Slc48a1, Slc52a2, Slc5a6, Slc6a16, Slc6a9, Lat2, Slc9a6, Slx4, Smad9, Smarcd1, Smim14, Smox, Smpdl3a, Sorbs1, Sowahc, Sparc, Spata17, Spc25, Spg21, Spg7, Sptlc2, Srd5a3,
Srgap2, Srgn, Srl, Srm, Srsf6, Ssh2, Stat5a, Stat6, Steap3, Stk10, Rp2, Stk40, Stmn1, Stom, Stradb, Stt3b, Stx2, Stxbp2, Suclg1, Suclg2, Sulf2, Susd1, Syap1, Syne3, Syt12,
Sytl4, Tal1, Taldo1, Tapt1, Tbc1d10b, Tbc1d16, Tbc1d20, Tbc1d25, Tbc1d8, Tbkbp1, Tbl3, Tbxas1, Tcaf2, Tcof1, Tdrd7, Tdrp, Tead1, Tecpr2, Ten1, Tesk1, Tfdp1, Tgfbr2, Tgfbrap1, Tgm2, Thada,
Themis, Themis2, Thumpd3, Ticrr, Tifab, Timp1, Tjp2, Tlcd4, Tlcd5, Tln2, Tlnrd1, Tlr2, Tlr5, Tlr9, Tmc8, Tmcc3, Tmed3, Tmed5, Tmem106a, Tmem109, Tmem120a, Tmem134, Tmem139, Tmem200c, Tmem214,
Tmem64, Tmem79, Tmem98, Tmod3, Tmt1b, Tnc, Tnfaip2, Tnfaip8, Tnfrsf12a, Tnip1, Top2a, Lcp1, Tpbg, Tpd52, Tpm2, Tpm3, Trak2, Trappc9, Treh, Trib3, Trim59, Trip13, Trmt61a, Trpm4, Trub2,
Tsfm, Tsku, Tspan14, Tspan7, Tspo, Tspyl1, Tsr2, Ttk, Ttc19, Ttc3, Tuba1a, Tuba1b, Tubb2a, Txnip, Uap1l1, Ubd, Ubp1, Ubqln2, Ubtd1, Uck1, Ucp3, Uhrf1, Ulbp1, Unc119, Unc45a,
Unc93b1, Usp12, Uvrag, Vegfb, Vegfc, Vldlr, Vnn1, Vopp1, Vps26a, Vps41, Wars1, Wdhd1, Wdr1, Wdr73, Wrnip1, Wwtr1, Xrcc3, Ywhab, Ywhah, Ywhaq, Ywhaz, Zc3h7a, Zdhhc17, Zfand2a, Zfp217,
Zfp385a, Zfp422, Zfp423, Zfp57, Zfp703, Zfp704, Zfp770, Zmiz2, Zswim7

Gene list: GSE162276 2 V 3 ROSIGLITAZONE MOUSE
Study: GSE162276
